# Bosentan (hydrate)_SNU-1

Organism: Homo sapiens
Source: Harmonizome dataset Tahoe Therapeutics Tahoe 100M Perturbation Atlas
Set type: drug perturbation
Association: gene-drug perturbation associations by differential expression of gene following drug perturbation
Measurement: gene expression by RNA-seq

Bosentan (hydrate) perturbation in SNU-1 cell line (Tahoe Therapeutics)

Increased expression (100):
- ERO1A (endoplasmic reticulum oxidoreductase 1 alpha)
- ITGB1 (integrin subunit beta 1)
- ECT2 (epithelial cell transforming 2)
- NAMPT (nicotinamide phosphoribosyltransferase)
- PPP2R2A (protein phosphatase 2 regulatory subunit Balpha)
- PRELID2 (PRELI domain containing 2)
- KDM3A (lysine demethylase 3A)
- EEF1A1 (eukaryotic translation elongation factor 1 alpha 1)
- ZNF292 (zinc finger protein 292)
- CDC73 (cell division cycle 73)
- RBM39 (RNA binding motif protein 39)
- OGA (O-GlcNAcase)
- HSPA8 (heat shock protein family A (Hsp70) member 8)
- NUP58 (nucleoporin 58)
- NCKAP1 (NCK associated protein 1)
- TFG (trafficking from ER to golgi regulator)
- USP9X (ubiquitin specific peptidase 9 X-linked)
- TBL1XR1 (TBL1X/Y related 1)
- RAD21 (RAD21 cohesin complex component)
- QKI (QKI, KH domain containing RNA binding)
- EIF4A2 (eukaryotic translation initiation factor 4A2)
- AHNAK (AHNAK nucleoprotein)
- YEATS2 (YEATS domain containing 2)
- ANKRD36 (ankyrin repeat domain 36)
- MED13L (mediator complex subunit 13L)
- ANK2 (ankyrin 2)
- PPP2R5E (protein phosphatase 2 regulatory subunit B'epsilon)
- DHX15 (DEAH-box helicase 15)
- PTBP2 (polypyrimidine tract binding protein 2)
- MEMO1 (mediator of cell motility 1)
- ADAM10 (ADAM metallopeptidase domain 10)
- WAC (WW domain containing adaptor with coiled-coil)
- NPM1 (nucleophosmin 1)
- NBAS (NBAS subunit of NRZ tethering complex)
- PLK2 (polo like kinase 2)
- MARCHF6 (membrane associated ring-CH-type finger 6)
- HNRNPH1 (heterogeneous nuclear ribonucleoprotein H1)
- HIVEP2 (HIVEP zinc finger 2)
- CD47 (CD47 molecule)
- CTDSPL2 (CTD small phosphatase like 2)
- UBA6 (ubiquitin like modifier activating enzyme 6)
- ACTR3 (actin related protein 3)
- PTK2 (protein tyrosine kinase 2)
- STRN3 (striatin 3)
- RYBP (RING1 and YY1 binding protein)
- FAM13A (family with sequence similarity 13 member A)
- HERC3 (HECT and RLD domain containing E3 ubiquitin protein ligase 3)
- SPTBN1 (spectrin beta, non-erythrocytic 1)
- KIF13A (kinesin family member 13A)
- KDM6A (lysine demethylase 6A)
- MTMR3 (myotubularin related protein 3)
- TOP2B (DNA topoisomerase II beta)
- BTAF1 (B-TFIID TATA-box binding protein associated factor 1)
- OSBPL9 (oxysterol binding protein like 9)
- YTHDC1 (YTH N6-methyladenosine RNA binding protein C1)
- FANCI (FA complementation group I)
- CAMTA1 (calmodulin binding transcription activator 1)
- SPAG9 (sperm associated antigen 9)
- UBQLN1 (ubiquilin 1)
- SERINC1 (serine incorporator 1)
- PRPF39 (pre-mRNA processing factor 39)
- HIF1A (hypoxia inducible factor 1 subunit alpha)
- UBR5 (ubiquitin protein ligase E3 component n-recognin 5)
- ANKRD10 (ankyrin repeat domain 10)
- CCNT2 (cyclin T2)
- ZFAND6 (zinc finger AN1-type containing 6)
- PPME1 (protein phosphatase methylesterase 1)
- NAA16 (N-alpha-acetyltransferase 16, NatA auxiliary subunit)
- ZMYM2 (zinc finger MYM-type containing 2)
- EWSR1 (EWS RNA binding protein 1)
- AFDN (afadin, adherens junction formation factor)
- CEP192 (centrosomal protein 192)
- ANKRD36B (ankyrin repeat domain 36B)
- TRA2A (transformer 2 alpha homolog)
- GNA13 (G protein subunit alpha 13)
- MXI1 (MAX interactor 1, dimerization protein)
- ZBTB10 (zinc finger and BTB domain containing 10)
- TEC (tec protein tyrosine kinase)
- ZFR (zinc finger RNA binding protein)
- NGLY1 (N-glycanase 1)
- ADAM9 (ADAM metallopeptidase domain 9)
- USP3 (ubiquitin specific peptidase 3)
- ZDHHC21 (zDHHC palmitoyltransferase 21)
- SLC25A36 (solute carrier family 25 member 36)
- SNX9 (sorting nexin 9)
- SUN1 (Sad1 and UNC84 domain containing 1)
- TNKS (tankyrase)
- COG6 (component of oligomeric golgi complex 6)
- ATP9B (ATPase phospholipid transporting 9B)
- MIER3 (MIER family member 3)
- VAPA (VAMP associated protein A)
- JAK2 (Janus kinase 2)
- MED6 (mediator complex subunit 6)
- NEK7 (NIMA related kinase 7)
- NBPF15 (NBPF member 15)
- ELP2 (elongator acetyltransferase complex subunit 2)
- RHEB (Ras homolog, mTORC1 binding)
- RAB14 (RAB14, member RAS oncogene family)
- MACROD2 (mono-ADP ribosylhydrolase 2)
- SPPL3 (signal peptide peptidase like 3)

Decreased expression (100):
PTMA, GAPDH, RBMS3, PDE4B, CPED1, FOXP1, PABPC1, EGFR, VCL, HSP90B1, RPL35A, RPS6, HDAC9, RPS8, PKM, RPS19, S100A6, MTHFD1L, RPS3, ENOX1, PFN1, NFAT5, CITED2, MT2A, RPLP2,
TJP1, NPAS2, ACTG1, NBEA, SOX6, RPL31, RPL36, ENO2, RPL23, ANKRD17, B2M, HSPD1, INPP4B, ZMYND8, RPS13, EIF1, RPL12, FTL, B3GALT1, RPLP1, NFE2L2, TCF7L2, PRDX2, RPL37, RPL26,
HSP90AA1, RPL9, NAP1L1, TXNRD1, TPT1, RPS12, S100A9, RPL7A, RPL34, RPS29, RPS25, GPHN, RPL11, HMGA1, POTEF, DLG1, SCD, HDLBP, NFIA, TMSB10, MBNL1, ARL4C, CRIM1, TOMM20, RPL5,
GNAS, HSPB1, RPS27, RPL37A, ENO1, EEF2, TOP2A, BPTF, RPS27A, MTDH, SEMA3A, BMP10, EFNA5, PDE4D, EML4, RPL13A, DPYD, CAMKMT, MKI67, RPL27A, GOLGA4, TAF1D, P4HB, RPL19, KPNB1
